CPC001 PC3 6H-BRD-K85318537 (obaa)-10.0
Homo sapiens, Enrichr library LINCS L1000 Chem Pert

Set type: genes differentially expressed after treatment with a drug or compound
Resource: https://clue.io/

Up-regulated or higher (26):
- AK2 (adenylate kinase 2)
- AP1S1 (adaptor related protein complex 1 subunit sigma 1)
- AURKA (aurora kinase A)
- CCDC91 (coiled-coil domain containing 91)
- CNOT3 (CCR4-NOT transcription complex subunit 3)
- CNOT8 (CCR4-NOT transcription complex subunit 8)
- COPZ1 (coat protein complex I subunit zeta 1)
- DTNA (dystrobrevin alpha)
- EHD1 (EH domain containing 1)
- HAVCR1 (hepatitis A virus cellular receptor 1)
- ID4 (inhibitor of DNA binding 4)
- IFI44L (interferon induced protein 44 like)
- IL6ST (interleukin 6 cytokine family signal transducer)
- INF2 (inverted formin 2)
- ITGA2 (integrin subunit alpha 2)
- MAP2K2 (mitogen-activated protein kinase kinase 2)
- MEIS3P1 (Meis homeobox 3 pseudogene 1)
- NBR1 (NBR1 autophagy cargo receptor)
- NCR3 (natural cytotoxicity triggering receptor 3)
- NPBWR2 (neuropeptides B and W receptor 2)
- NUDT21 (nudix hydrolase 21)
- PLEKHH3 (pleckstrin homology, MyTH4 and FERM domain containing H3)
- POU4F2 (POU class 4 homeobox 2)
- PPFIBP1 (PPFIB scaffold protein 1)
- PPP1R14B (protein phosphatase 1 regulatory inhibitor subunit 14B)
- PROM1 (prominin 1)

Down-regulated or lower (8):
ADRB2 ATG12 CCDC33 CIB2 CTRL GRB10 OXA1L TNFRSF21
